WDR4
Homo sapiens, Harmonizome dataset LINCS L1000 CMAP CRISPR Knockout Consensus Signatures

WD repeat domain 4. This gene encodes a member of the WD repeat protein family. WD repeats are minimally conserved regions of approximately 40 amino acids typically bracketed by gly-his and trp-asp (GH-WD), which may facilitate formation of heterotrimeric or multiprotein complexes. Members of this family are involved in a variety of cellular processes, including cell cycle progression, signal transduction, apoptosis, and gene regulation. This gene is excluded as a candidate for a form of nonsyndromic deafness (DFNB10), but is still a candidate for other disorders mapped to 21q22.3 as well as for the development of Down syndrome phenotypes. Alternatively spliced transcript variants have been found for this gene. [provided by RefSeq, May 2012] (NCBI Entrez Gene Database, 10785)

Link: https://ncbi.nlm.nih.gov/gene/10785
Set type: gene perturbation
Association: gene-gene associations by differential expression of gene A following perturbation of gene B
Measurement: gene expression by L1000 assay

Increased expression (250):
TM9SF3, USP7, POLG2, SMC1A, HELLS, EPCAM, AGR2, XIC, RAMP1, MAOA, ADIRF, EFNB2, SPON2, PCP4, EIF5A, HOXC6, MBL2, CTSK, BRD2, MGP, SERINC5, NPIPB3, RAB40B, SLC26A2, KRAS,
MYO5C, TOX3, NAA15, RAP2A, DEGS1, NPY1R, ARHGAP29, TMEM176B, DPYSL2, TXNIP, CDH1, SPARCL1, EIF1AX, GNA11, CST3, PDGFRA, GEM, NEAT1, CHN2, CLEC11A, ZNF91, ABHD2, ALDH1A2, BAD, HMGB3,
SPOCK1, SEPHS2, MRTFB, HSD11B1, LTBP2, MRPS16, PHF20, NFKBIE, NBPF10, PRKCB, SCN3A, A2M, GPX3, BBX, PLN, STEAP1, CD163, TIMP3, CCDC47, MED13L, BLNK, NOTCH2NLA, CD9, TOB1, NFIB,
ZNF721, VEGFA, CPVL, OSBPL8, SIDT2, FGL2, RAPSN, BCHE, KCND3, FKBP1B, AKAP12, TMSB15A, LONP2, ARL6IP1, HAUS2, COL6A2, GOLGA8A, LDB2, RARRES1, DKFZP586I1420, STAB1, MFHAS1, ADGRF5, STAG2, ACSL3,
SFPQ, PLA2G2A, CHPT1, ASPN, GINS1, PLPP1, CEL, ACAT2, TCF7, MAFB, TPD52, KLF10, MYLK, KMT5B, COQ8A, ATP8B1, HDHD5, NFAT5, UBE2S, ZNF652, ZNF124, C1orf54, ENPP1, EMILIN1, ISLR,
TMEM106B, CHCHD7, SLIT2, ENPP2, OPN3, SMURF2, EIF2S3, CDK13, SERPINF1, METRN, RDH14, CTNND1, F13A1, TRIM8, RUFY3, CPT1A, CTSH, SPINT2, ZBTB38, EFHD2, KRT19, CASP2, RAB25, PLEKHF2, DDX3X,
PER2, C2CD5, EPS15, ALCAM, OCRL, NPY, KIF14, PUDP, SYNE1, JAG1, LDLRAD4, VCAM1, HIRA, SPIN1, CYP1B1, AHR, CD81, EFR3A, PRPF40A, RAPGEF5, DHFR, JMJD1C, ANXA5, IRS1, MAGED1,
PRR11, NAP1L3, ITGB4, LYPLA1, PALLD, SPAG16, TUBGCP3, TIPRL, WASL, HEXB, TJP2, HGSNAT, FASN, SCAND1, NUCKS1, SDF2L1, FN1, KLHL21, CROCCP2, NUDT11, GRAMD4, CAMKK2, RETREG2, CEP350, ESR1,
CCL19, MACROD1, PRKCZ, CILP, ABAT, SAP30, MAZ, DDHD2, DSTN, POLR1D, SEMA6A, SLC38A1, PTGIS, IRS2, AOC1, CCZ1B, F2R, OARD1, LITAF, FBXW12, FUBP1, ZNF160, LBR, HEPH, TMEM260,
GUCY1A1, SQLE, SGPL1, CDH11, DEK, AHCY, RBBP6, RAD23B, OAT, SLC7A8, EPHA4, HMGA1, KIF5B, SPINK2, PHTF2, EML3, ADAM9, CDKN3, INTS6, ACTA2, IQCK, PSD3, PTK2B, TBC1D12, CLIC4

Decreased expression (249):
S100A9, LTF, SLPI, LCN2, PDZK1IP1, TCN1, S100A7, CRISP3, S100A8, DNMT3A, TNFSF10, EIF1AY, RPS4Y1, S100A12, CASP10, AQP3, MAL, FOLR1, CXCL8, P3H2, PI3, KDM5D, IFITM3, PRAME, RALB,
MAGEA3, GAPDH, CSTA, DNAJB1, IFIT3, TMEM45A, BBOX1, KRT17, DHRS9, IKBKE, IFI44, TRIP6, CD55, CEACAM1, TM4SF1, HBD, SERPINB3, DBN1, KYNU, KRT13, SPRR3, JMJD6, SPRR1A, ATF3, SERPINE2,
MX1, SPRR2B, KRT5, EGR1, CEACAM8, RSAD2, TATDN2, SPRR1B, SPINK5, GBP1, KRT6A, SERPINB1, NR4A1, NCF4, DUOX2, CLTB, LGALS13, BTG3, VTCN1, TNIP1, BPI, KRT15, IFITM2, PFKFB3, CSRP1,
MALL, RRP12, WWC1, SERPINB4, AZGP1, CLCA4, KRT16, TRIM29, CEACAM6, ELANE, WLS, IFI44L, GSTA1, ANXA3, DDX3Y, SCGB1D2, SUPV3L1, IFITM1, MET, IFI16, CALML3, CCL20, DEFA4, MS4A3, GOLT1B,
TP53I3, NSG1, GMPR, LAPTM4B, IFRD2, CNN2, BST2, HSPA6, HBB, MT1X, CD59, POLR2I, S100A2, CLC, ALDOA, APOBEC3A, PDE4B, IL32, FOSL2, IVL, MAMLD1, ELL2, ANXA1, RRAD, CA2,
PXDN, IL1RN, AVEN, C3, ALB, VLDLR, KRT6B, PRDX6, CDA, PADI2, DDX41, MT2A, SERPINB2, ORM1, HLA-B, SAMD9, NR4A2, CNOT4, ALDH3B2, OASL, TRIM22, ADI1, LCP1, ADM, SP140L,
AKR1B10, ABLIM1, PRG2, PSAT1, TRIM16, PRKACA, LRRN3, CAMP, OGFRL1, HARS1, MVP, LGALS3BP, DYNLT1, SEL1L3, CLCA2, CX3CL1, STOM, MX2, SMAGP, GRAMD2B, SNCA, CD74, CFB, FHOD3, TNNC1,
APOA1, CYP11A1, STATH, SELENBP1, EGR3, ARHGEF12, AKR1B1, BIN1, NHERF1, ISG20, CD70, ITGB6, CAPNS1, ITK, GATM, USP15, RARS1, PRODH, SARS1, ANO10, RUVBL1, SNHG14, CPA4, ALOX5AP, AGT,
SEC14L1, RHCG, GUCY2C, SRP14, CLK3, PSMC3, TUBA4A, CSGALNACT1, LY6D, DEFB4A, IFIT1, DNAJC22, PSMB7, MT1HL1, FGFBP1, ADAM10, CRYAB, HBP1, UXT, NCF1C, HMGN3, BEX3, CYTIP, PLP1, OAS2,
PITX1, PGLYRP1, SLC22A4, ASS1, IVNS1ABP, MARCKSL1, ARG1, KCNJ15, DUSP11, TAF7, SLC4A1, SH3GLB1, GPR65, MYO1C, EFEMP1, MAP3K7CL, SPAG6, GPR171, HLA-F, LYPD3, SCEL, HPSE, SYNPO, HSP90AB1
